Silenced gene: FKBP7
Species: Homo sapiens
Database: CM4AI KOLF21J CRISPRi Gene Perturbation Atlas, Harmonizome

Up-regulated genes (227):
ACSM5 AGT ALOX15B ANGPTL1 ANGPTL6 APC2 ATOH7 ATP6V0C ATXN7L3 BCL2A1 BHLHE40 BIRC6 BMPR1B C1orf141 C5orf46 C8orf48 CA10 CA5A CADM2 CAMK2B CARD18 CARMIL2 CCDC15 CCR3 CD226
CD300LF CD48 CD6 CDK5R2 CEBPA CEP295NL CHIT1 CHN1 CHRDL1 CHRM4 CHST5 CIMAP1D CINP CLCF1 CLEC12A CLIC5 CMPK2 CNTN6 CNTNAP4 COL20A1 COL4A5 COPS7B COX6A2 COX7A1 CREM
CRYAA CTSF CTSS CXCR5 CYP4B1 DENND4B DES DNASE2B DSC1 EFCC1 EIF3M ELOVL3 EN2 ERFE FAM180B FAM86B2 FBXO40 FBXO47 FGL2 FYB1 FZD1 GCNA GDF6 GH1 GHRH
GIMAP4 GLT6D1 GOLGA8N GOLGA8R GPM6B GPR12 GPR37 GPR68 GPT2 GREP1 GSTT2 GYS2 H2BW2 HGFAC HLA-DOB HORMAD2 HOXB3 HPR HSPB2 IGFL3 IL31RA IRAG1 IRAG2 IST1 ITGAL
KAT7 KCNJ1 KDM6A KLHL41 KRABD5 KRT40 LAIR1 LCT LGI1 LRRC24 LRRC46 LRRC56 LRRN4CL LSS MAGI2 MESP1 MGP MIB1 MOCS2 MPL MPP4 MS4A6E MT1G MYO7B NAA11
NACA2 NDUFS3 NLRP10 NOX1 NPBWR1 NPFFR1 NPIPA6 NPIPB15 NTN5 NUP58 NUTM2F OCM OLFM4 OOSP3 OR10A3 OR10H5 OR52H1 OR56B4 OR6J1 OTOS OXSR1 P2RX2 PCDHA1 PCDHA6 PDCD1
PLEK2 POF1B POPDC2 POU4F1 PPIAL4G PRMT2 PRR18 PRRT4 PTGIR PYHIN1 R3HCC1L RAB36 RAD51B RAG2 RGPD3 RGS8 RHOJ RLIM RNF148 ROCK2 RSPH4A RTN4RL1 S100A2 SAPCD1 SCN2B
SCN3A SEL1L2 SH3BP4 SHE SHPRH SLC10A6 SLC22A16 SLC25A6 SLC35A4 SLC36A3 SOAT2 SP100 SPI1 SPINK9 SPMIP1 SPMIP11 SSBP2 STPG2 SUN3 SV2A SYCE3 TBC1D10C TBC1D3L TBPL2 TBX18
TCL1B TGM1 TLE7 TLR1 TLR4 TM4SF19 TMEM235 TREX2 TSNAXIP1 TSR1 TTLL13 UIMC1 UTS2R VHLL VMAC VNN2 VSIR ZAR1 ZBTB6 ZC3H12A ZFYVE21 ZMYND19 ZNF441 ZNF814 ZNF835
ZSCAN1 ZSCAN9
